Organism: Homo sapiens
Source: Enrichr library Sciplex Drug Perturbation Signatures 2025
Set type: genes differentially expressed after treatment with a drug or compound
Resource: https://jaspar.elixir.no/

Up-regulated or higher (499):
UBE2G2, KANK1, BICC1, PKDCC, EXOC2, CNN3, SPATS2L, STXBP1, AZIN1, SP3, NT5DC2, UBE2G1, POFUT3, PTPRJ, LARS2, TOR1AIP2, GSPT1, MAP4, SRGAP2, TLE4, TMSB4X, PLEKHA5, P3H2, NAA25, ATG2B,
CDS2, USP32, RND3, CCDC80, MACROD1, RGS20, DDX23, PFKFB3, TLN2, IRAK2, TSC22D2, COL1A1, ACYP2, ADD1, ATF7IP2, ENAH, FRK, ETFA, TPD52L1, UBR3, NUP54, DOCK7, KDELR1, MGAT5, ZMYND8,
CHMP2A, NDUFS4, CTSD, AKR1C2, ARHGAP18, PPARG, CLEC16A, TRIP4, NEO1, ZFHX3, PTBP3, NADK, ARHGAP24, ATXN7L1, DCLK2, PCDH9, S100A4, AGPAT2, GNA11, BRI3BP, PDCD4, DHCR7, GPC6, CNTROB, PPIP5K2,
CAVIN1, LIMS1, SLC7A5, TPM4, TNPO1, RASAL2, TUBGCP2, NAT10, IRAK1, FSTL3, NRCAM, CPEB2, HIF1A, NSD2, MRPS35, PHACTR2, WDFY1, COL4A3, RNASEK, TBC1D9B, ZFAND5, NEDD4L, PTPRD, HECW1, MAGED1,
SRGAP1, CFLAR, MLLT3, GCLM, ARHGAP17, FAM193B, MPP3, BNC2, LRBA, NLRP2, NRIP1, HMGCS1, SRBD1, SRPX2, PDSS2, SPATA6L, GRIN2B, RNF38, FMN1, RB1CC1, MZT2A, EXOC4, RSRC1, TRPM7, CNTN1,
KRT7, DCDC2, MMP24, ANKRD17, UGDH, FHIP2A, TWSG1, STAT3, AGTPBP1, PRKCSH, SH3KBP1, CENPI, MAP3K1, PDXK, SESN3, HMOX1, ADAM17, GINS4, TBC1D5, JMJD1C, MBTPS1, VPS13A, SLC41A2, DHCR24, JADE2,
GALM, JAK1, PIGU, CAPN2, DNM3, ARRB1, B4GALT1, WNT7B, HECTD1, NEBL, ZNF43, LLGL2, CLN6, PDZD8, PHLPP1, CLIP2, ALPK2, ARL15, FGA, RFWD3, PHACTR4, HS1BP3, GIT1, PANK2, ASAP1,
CDC27, MTCH2, FBXL17, WWTR1, STAT6, PDE4D, RASEF, KYAT1, TMOD3, CCDC91, ALCAM, CENPU, CRLF3, ANXA1, CKB, PRPSAP1, SCD, UBE2E1, PBRM1, ZNF326, GCLC, HSD17B14, MYO6, NARS1, TEAD1,
TTC3, PIAS1, JUP, STAM2, ROBO1, KIF21A, CLOCK, PPP4R3A, DPP10, S100A6, PBX3, TTC19, TNS3, IL1R1, PTK2B, NFIB, ACTN4, ZMIZ1, SQLE, RHOA, PPP1R12A, RCOR3, SYTL2, GCNT2, GPX2,
MROH1, IFFO2, SPIDR, CLTC, CLIP1, PARD3B, PHGDH, ITM2B, ATP8B1, SLC9A2, ELF3, CDC42SE2, CD151, GLIS3, MYOCD, PTGR1, TM4SF20, RAPH1, MBNL1, BAZ2B, EGFR, KRT8, GOLPH3L, PRDX1, GTF2IRD1,
CACNB4, TANC2, IFT43, RAB10, DAPK1, ANXA4, ZNF566, SCARB1, CHD1, ACSL4, KMT2C, FRMD5, DPYSL2, CLU, MUSK, SLC44A1, ERC1, FDPS, CCDC6, ZNF140, MEGF9, PDE6D, PACS1, SLCO3A1, ABCC2,
SH3RF2, NFE2L2, LPP, KLHL5, AKR1C1, ZNF609, EPS15L1, PLCE1, PTMS, SPATS2, LTBP1, LMBR1, DENND1A, RNF13, TOM1L1, TCAF1, DCBLD1, CAPNS1, DNAAF9, DIAPH1, APEX1, BRIP1, UBE2R2, MEIS2, MARK3,
SYNE2, ITSN1, EHD2, APAF1, DSCAM, ATXN7, ZNF804A, CHORDC1, PDE3A, GAPDH, EIF4G3, TGFB2, TTC7A, CHD9, ANXA2, LATS2, KIF14, ACO1, NME4, B4GALT5, PTPRK, HOOK3, LDAH, RB1, MVP,
DOCK5, ABTB3, NBEAL1, PKN1, TXNRD1, ZC3H15, VCL, CDIN1, EBF1, PTPN21, WWP2, NEDD4, RBPJ, ZKSCAN1, DFFA, ZFR, MEF2A, S100A10, FAM13A, EPB41, IGSF1, G3BP2, SYNJ2, SH3D19, VOPP1,
PCCA, DSG2, EPHX1, MAP7, REV1, PCLO, DTNB, KIF3C, SYT1, FGD6, MRTFA, ANKRD30BL, IFNAR2, PCMT1, ATP6V0A1, COQ8B, AHNAK2, HDHD3, DICER1, NEMF, MAML2, SEPTIN11, RPLP2, RALY, HSPG2,
SLC5A11, ABCC1, MYL6, SEC23A, BCL2L1, TRAM1, GGT7, SUZ12, BICDL1, SDK2, SLC38A1, XIAP, PIEZO1, PPP4R3B, KDM4C, MRTFB, MTERF1, EXOC6B, NFAT5, SYCP2, SYNGAP1, REV3L, ALDH1A1, GOLGA2, SMURF1,
KANSL3, IWS1, CTSB, TMCC1, SERPINE1, CHD3, RARRES1, ELMOD3, ELOVL6, TOP6BL, CAMK1D, MED27, STAG2, LPIN1, RNFT2, ROCK2, FCHO2, CEP112, DIAPH2, LRRFIP2, ANXA8L1, SLC17A5, ABCC4, PDS5A, ARHGAP35,
TFF1, LRRFIP1, CEP170, STMN1, PPP6R3, GMDS, PLAGL1, MYOF, NR5A2, STAU2, AGFG1, FAM120A, ATXN10, RFK, USH1C, DUSP5, ANO10, BLVRB, CAMTA2, TRAPPC9, DAB2IP, MELTF, CTNNA1, ITSN2, ANKRD10,
HERC4, ACACA, PALLD, USP37, NOP53, CREBBP, BPTF, FXYD2, HADHA, RAB3B, DLGAP3, SMCHD1, CST1, FER, CNNM1, SIK3, OS9, GLS2, GULP1, PPP4R2, USP9X, GPBP1L1, MAP3K20, FGD4, AKR1B1,
ANKS1B, SREBF2, BAZ1B, AREG, RARB, LDLR, PPP1R21, SPINT2, PKNOX1, SERTAD2, MAP3K3, SLC2A6, PLPP1, LRRC23, CADM2, RIOX2, WDHD1, NR3C1, NEDD9, UBE4B, COL4A4, ATXN2, CUEDC1, SLC25A2

Down-regulated or lower (500):
RPL13A, PTP4A2, DAG1, PDE4B, CLPTM1, HM13, ITGA6, BAIAP2L1, PAPOLA, PSMF1, LPGAT1, RPL30, TSPAN14, LONP2, CUL3, MLLT10, DPY19L3, AKR1C3, CD81, ASCC3, MUC5B, C5, SERPINA2, SEC31A, IER3,
BSG, DGKD, CCND1, MYADM, KIAA1958, NR4A2, SNX25, GMCL1, ATXN3, EIF3A, AKT3, TPR, TMEM230, CNTNAP3B, EIF4G2, STX8, CYP24A1, LAMC1, CDC42BPA, UBR1, PTPRM, GRB2, PDE7B, UBE2Z, PAPPA,
CYB5B, RPS11, TTLL6, AKAP12, EIF1, WNK1, DUSP4, NFATC2IP, NARS2, ACLY, SND1, EFNA5, SSR2, SYNGR2, NCAPD2, NTRK3, NAMPT, SMC4, MPG, PHKB, NLN, PKM, PLA2G4A, ATP2B1, ECT2,
FNDC3A, HP1BP3, MTCL1, RPL27A, XRCC6, SMARCC1, GABRB3, RPS7, PPFIA1, KIF11, SEPTIN10, FTH1, CSTPP1, MORF4L2, RPS5, SH3PXD2A, ARID1B, ELOF1, GPATCH8, FLNB, ERCC6L2, LRPPRC, IGF2BP1, NFX1, SEM1,
RNASE12, ARHGEF28, FSTL4, SLC7A11, LARGE1, PPM1G, RBM14-RBM4, AHNAK, TNS4, THADA, BTRC, CSGALNACT1, SIL1, FN1, KRT81, CACNA1D, PDIA4, RPLP0, KCNJ14, DCTN2, NOSTRIN, TANGO6, CARNMT1, LIMCH1, DCBLD2,
ABCA7, CEACAM6, TNFRSF1A, FKBP5, STRN, MPRIP, SNX6, OGA, TXNDC12, PUS7, BCAS3, ELL2, VRK2, PCYOX1, RC3H2, SNRPD2, HSPA5, MAGT1, RAB3GAP2, YWHAZ, GPRC5A, KIF1B, RPS19, ZMYM2, SNX29,
NUP98, HSPA9, MORF4L1, RAD51B, ASH1L, SLC25A21, MED13L, AXL, NFIA, RTTN, PDE10A, CHD7, NDUFAF2, DHX29, QRICH1, LRP10, TKT, NCOR2, WWC1, ASAH1, ATRX, MAGI2, SRSF4, COPA, ETV4,
UGGT1, LAPTM4B, PSMD1, DCAF7, THSD7A, GRAMD1B, TFPI, SRSF10, SEPTIN9, SLC38A9, GRAMD1A, DSPP, PAFAH1B1, ANAPC16, ZNF148, MYCBP2, CD109, CSNK2A2, CYFIP1, PCBP2, RNF103-CHMP3, FANCI, GDI2, ZNF638, GTF3C2,
RPH3AL, DIS3L, DOCK1, MLPH, ST6GAL2, EIF2AK2, PTPN12, ARHGAP26, SMC5, RPS27, RPS6, IGBP1, EFTUD2, LDHA, SQSTM1, GOLGA4, ABCG2, CTBP2, TNFSF15, NAA15, RPS20, UNC13A, KRT18, USP48, ALDH3B1,
SMOX, PPP1R9A, LMAN1, SETBP1, PLEKHH2, RBM39, CANX, NDUFS1, PALS2, LASP1, PDXDC1, YWHAE, RPS3, TTC17, PRAG1, RBM26, TRIM28, ARHGAP32, TAX1BP1, CLNS1A, CLASP2, SLC12A2, FEZ2, GART, UBE2D2,
PCGF5, PDIA6, PIK3C2A, PCM1, EHMT1, ITFG1, YIPF4, USP36, NPAS2, AAGAB, CDC42BPB, PMS1, RNF213, NF1, ITGB5, WDR59, CD55, RTN4, KIDINS220, CCDC88A, DIS3L2, TSG101, BLTP2, RALGAPA1, WAC,
VAPA, LGR4, TRIM44, PKP4, GIGYF2, ABL1, PNPT1, BMPR2, WDR43, MEGF8, TASP1, LARP4B, ASCC1, SEMA4B, XPO1, TBC1D8, TOP2A, ASPM, CPSF7, APLP2, EZH2, ARPC2, BMPR1B, SLC30A5, THRAP3,
DUSP16, PBX1, ATP2A2, PIR, FAM107B, DTL, TMSB10, PRKDC, PDIA3, ZC3H3, PKN2, MTUS1, FILIP1, SIPA1L3, SBNO1, NRG1, SLC16A3, THSD4, MAP3K14, FNDC3B, HACD1, USP15, HSP90AB1, PLCB4, ASPH,
GNAI1, EHBP1, DYM, NCOA3, PUM2, TMBIM6, SPRED2, HACD3, RPL39, RPL37A, RICTOR, INTS10, ACBD6, AKAP9, ZNRF3, CRLS1, KTN1, EML4, EIF3K, ANAPC11, LUC7L3, CCDC57, TGFBR3, PTPRS, MKI67,
GPCPD1, ABCC3, TTC28, FBXO17, GTF2E2, SLC39A11, TAOK1, MORC4, CLDN2, IGFBP3, RHPN2, MCU, H3-3B, TP63, ITGB1, MIDEAS, RPL19, GNPDA1, RC3H1, RAB7A, PLEC, HNRNPC, CAMSAP2, SMAD6, CRTAP,
WWOX, PA2G4, NFATC3, SNRNP200, FOSL1, RPRD1A, APTX, DENND5B, SHANK2, FBL, ALDH3A1, TM4SF1, HEATR1, EPAS1, FCGBP, ITGB4, ZNF875, CENPF, SKIL, ANAPC5, BIRC6, IRS2, KHDC4, NUCKS1, PPFIBP1,
FA2H, GALNT10, RPS8, UBASH3B, RPL15, ENO1, SNRPB, PTBP1, CTDSPL, CENPK, CPT1A, ZNF461, LAMB1, TGOLN2, CEP350, LARP4, NUFIP2, YBX3, ADGRG6, PUM3, WWP1, EVA1C, USP22, ACTG1, RPL32,
EP300, PDLIM5, RORA, UBC, TESC, DNPEP, XRCC5, IBTK, KYNU, RPL7A, LARP1, ERC2, DNM2, BTAF1, ACSL3, RPL4, GOLGB1, ARHGAP11B, PAQR5, ERRFI1, ANKIB1, BASP1, HSP90AA1, FKBP10, HSP90B1,
ANTXR1, DHRS3, ITGA3, TNFRSF10B, MBOAT7, NOL10, IGFBP4, MRPL13, TFPI2, RNF145, CSNK1A1, VIM, RBM6, TBL1X, URI1, BOD1L1, YME1L1, PRPF6, WDR73, HSPD1, HNRNPU, FANCC, QSER1, ALG8, PON2,
PPIB, YWHAQ, BCL2L13, SMG6, SLC3A2, CENPE, PRKCA, GLI2, MUC5AC, COX8A, SLTM, PTPRA, COMMD1, SCMH1, SSH1, RPS16, IMMP2L, CRIM1, MARF1, AGR2, UBP1, MYDGF, SSR3, REEP3, FYCO1

Gene set: A549 SL-327 10UM 24H
